Organism: Mus musculus
Source: PROGENy, top 500 responsive genes
Method: consensus signature learned from many pathway perturbation experiments; genes are ordered by significance

Genes that rise when the pathway is active (318):
- Gpr18: weight 3.24
- Npy: weight 1.61
- Rag2: weight 1.57
- Rhebl1: weight 4.13
- Tldc2: weight 1.75
- Kash5 (KASH domain containing 5): weight 1.70
- Cst7: weight 2.08
- Ms4a1: weight 1.48
- Flcn: weight 1.59
- Hvcn1: weight 2.18
- Lim2: weight 1.12
- Tespa1: weight 0.97
- Znrf4: weight 1.03
- Trim72: weight 1.59
- Bhmt: weight 1.28
- Brs3: weight 0.86
- Krt35: weight 1.08
- Kcna5: weight 1.48
- Atp5f1e: weight 1.46
- Myoc: weight 1.00
- Tmem74: weight 1.23
- Uap1l1: weight 2.80
- Glipr1l1: weight 1.16
- Nfam1: weight 1.14
- Bach2: weight 1.94
- Slc7a9: weight 1.22
- Ifnlr1: weight 1.71
- Gh: weight 0.71
- Lca5l: weight 1.26
- Nlrp9c: weight 1.26
- Nlrp9b: weight 1.26
- Cd79a: weight 0.97
- Odad3: weight 1.34
- Xab2: weight 1.40
- Asz1: weight 1.18
- Epb42: weight 0.93
- Vipr2: weight 0.70
- Spata46: weight 1.22
- Sell: weight 2.47
- Asb12 (ankyrin repeat and SOCS box-containing 12): weight 1.43
- Rpl34: weight 1.30
- Slc30a8: weight 0.84
- Gcsam: weight 1.59
- Cryga: weight 0.88
- Smim3: weight 3.71
- Ucma: weight 1.19
- Gucy2c (guanylate cyclase 2c): weight 0.93
- Dmbx1 (diencephalon/mesencephalon homeobox 1): weight 1.20
- Bank1: weight 1.68
- Renbp: weight 1.31
- Ndufb1: weight 1.37
- Enho: weight 1.33
- Gng7: weight 0.80
- Cd72: weight 1.68
- Sys1 (SYS1 Golgi-localized integral membrane protein homolog (S. cerevisiae)): weight 1.47
- Psd2: weight 1.20
- Krt25: weight 0.97
- Slc5a8: weight 1.13
- Ribc1: weight 0.87
- Tmem258: weight 1.47
- Cd5l: weight 0.77
- Lgals4: weight 0.93
- Pax1: weight 0.66
- Gnat3: weight 0.80
- Drc12 (dynein regulatory complex subunit 12): weight 1.31
- Tas2r13: weight 0.89
- Dnaaf6: weight 1.17
- Ccdc38: weight 1.06
- Cnmd (chondromodulin): weight 0.84
- Ctxn3 (cortexin 3): weight 0.78
- Chrna6: weight 1.16
- Atcay: weight 0.99
- Hormad2: weight 0.89
- Slc12a5: weight 1.09
- Sftpd: weight 1.13
- Tulp1: weight 0.85
- Nr1i2: weight 0.76
- Onecut3: weight 1.05
- Rhoq: weight 1.97
- Lhfpl5: weight 1.03
- Myrfl: weight 1.38
- Lypd4: weight 0.75
- Bri3: weight 2.35
- Smg6: weight 0.78
- Cpa2: weight 1.04
- Hoxd4: weight 0.92
- Ccdc81 (coiled-coil domain containing 81): weight 1.28
- Ptpn23: weight 1.02
- Asb15: weight 0.86
- Ddi1: weight 0.96
- Crmp1: weight 0.79
- Tuba8: weight 0.83
- Btbd17: weight 0.98
- Aqp5: weight 0.91
- Ptger1: weight 0.70
- Isx: weight 1.03
- Znrf1: weight 1.43
- Fhl5: weight 0.60
- Chad: weight 0.72
- Irf2bp1: weight 0.82
- Neurod4: weight 0.83
- Mpg: weight 1.33
- Dnmt3l: weight 0.75
- Cfap107: weight 0.87
- Aldh5a1: weight 1.62
- Ca5a: weight 0.89
- Pla2g2f: weight 0.86
- Crygd: weight 0.76
- Cox6c: weight 1.33
- Gsdme: weight 2.35
- Spata16: weight 0.82
- Rims3 (regulating synaptic membrane exocytosis 3): weight 1.11
- Asb2: weight 1.85
- Vps26a: weight 0.86
- Smyd1: weight 0.81
- Ccdc184: weight 0.98
- Glra2: weight 0.75
- Rfx6: weight 1.18
- Lhpp: weight 1.55
- Sprn: weight 0.99
- Hrh3: weight 0.57
- Slc3a1 (solute carrier family 3, member 1): weight 0.59
- Pla2g4f: weight 1.06
- Wbp2: weight 1.57
- Plppr1: weight 0.87
- Usf2: weight 0.98
- Fsd2 (fibronectin type III and SPRY domain containing 2): weight 0.90
- Npas4: weight 0.81
- Higd1b (HIG1 domain family, member 1B): weight 0.77
- Kif5a: weight 0.76
- Akap7: weight 0.72
- Mmp20: weight 0.71
- Myl2: weight 0.87
- Misp: weight 1.31
- Adamts20: weight 0.58
- Umod: weight 0.72
- Odad2: weight 0.62
- Nos2: weight 0.79
- Brinp2: weight 1.05
- Clec14a: weight 1.09
- Oprm1: weight 0.52
- Ankrd33: weight 0.87
- Tgfb1i1: weight 2.40
- Rec114: weight 0.87
- Slc17a7: weight 0.75
- Dhh: weight 0.83
- Acmsd: weight 0.93
- Tfap2d: weight 0.94
- Syn1: weight 0.80
- Colec10: weight 0.93
- Rxra: weight 1.52
- Tspyl1: weight 0.53
- Gal3st2: weight 0.88
- Mettl21c: weight 0.93
- Fndc5: weight 0.74
- Spata24: weight 0.97
- Lair1: weight 0.96
- Ccdc182: weight 0.69
- Clcn1: weight 0.62
- Gnrhr: weight 0.53
- Ildr1: weight 0.90
- Dnajc5b: weight 0.87
- Spink13: weight 1.07
- D130043K22Rik: weight 0.71
- Hoxb1: weight 0.63
- Astn1 (astrotactin 1): weight 0.79
- Guca1a: weight 0.51
- Phox2b: weight 0.67
- Prss37: weight 0.88
- Ctdnep1: weight 1.00
- Rxfp2: weight 0.91
- Tbc1d10b: weight 0.94
- Lgmn: weight 2.06
- Prokr2: weight 1.06
- Slco1a1: weight 0.63
- Slco1a4: weight 0.63
- Tacr2: weight 0.75
- Lrit1: weight 0.65
- Kctd19: weight 0.79
- Srrm4: weight 0.74
- Foxb1: weight 0.81
- Aicda: weight 0.65
- Kyat1: weight 0.78
- Rag1: weight 0.69
- Rnf148: weight 1.04
- Hspa1l (heat shock protein 1-like): weight 0.76
- Zfp672: weight 0.76
- Unc45b: weight 0.83
- Drc7: weight 0.81
- Dyrk1a: weight 0.48
- Zcchc3 (zinc finger, CCHC domain containing 3): weight 0.70
- Slc6a1: weight 0.78
- Scgb3a1: weight 0.87
- Pak4: weight 0.64
- Hyal5: weight 0.49
- Cyp4f14: weight 1.24
- Tgm3: weight 0.73
- Art1: weight 0.55
- Ptpre: weight 1.40
- Tfap2e: weight 0.88
- Sag: weight 0.65
- Il3ra: weight 0.80
- Slc39a1: weight 1.03
- Was: weight 0.59
- Grin3a: weight 0.65
- Tln1: weight 0.88
- Nfkbia: weight 4.45
- Slc16a8: weight 0.67
- Kif19a: weight 0.59
- Fam162b: weight 0.89
- Qrfpr: weight 1.59
- Tas2r7: weight 0.55
- Crhr2: weight 0.45
- Hand2: weight 0.74
- Fbln1: weight 1.04
- Ift27: weight 0.66
- Taar2: weight 0.72
- Dnal4: weight 1.36
- Tyro3: weight 1.05
- Plpp2: weight 1.39
- Map4k2: weight 1.07
- Foxg1: weight 0.50
- Nhlrc4 (NHL repeat containing 4): weight 0.85
- Gkn2: weight 1.28
- Cnr2: weight 0.71
- Efcab6 (EF-hand calcium binding domain 6): weight 0.38
- Dnase2b: weight 0.94
- Pfn4: weight 0.80
- Tor2a: weight 0.75
- Mapk7: weight 1.04
- Smim24: weight 1.39
- Mybph: weight 0.66
- Slc35d3 (solute carrier family 35, member D3): weight 0.80
- Insm2: weight 0.82
- Gm52993: weight 0.89
- Myo7b (myosin VIIB): weight 0.46
- Cd81: weight 1.68
- Ppp1r1c: weight 0.91
- Hnf1b: weight 0.68
- Fscn3: weight 0.61
- Glod5: weight 0.58
- Zg16: weight 0.74
- Asxl3 (ASXL transcriptional regulator 3): weight 0.60
- Prodh2: weight 0.59
- Alas2 (aminolevulinic acid synthase 2, erythroid): weight 0.50
- Tada3: weight 0.70
- Spaar: weight 0.98
- Syngr1: weight 0.96
- Rgs9bp: weight 1.08
- Zfp318: weight 1.37
- Ccdc102a: weight 1.42
- Ppp1r9b: weight 0.91
- Smyd4: weight 1.22
- Prss55: weight 0.72
- Ralyl: weight 0.79
- Zmiz1: weight 1.35
- Map3k11: weight 0.75
- Crip3: weight 0.81
- Chga: weight 0.72
- Rnf185: weight 1.48
- Barx2: weight 0.74
- Pias3: weight 1.27
- Klhl36 (kelch-like 36): weight 0.89
- Pate2 (prostate and testis expressed 2): weight 0.71
- Hcn1: weight 0.63
- Adrb3 (adrenergic receptor, beta 3): weight 0.49
- Pglyrp4: weight 0.89
- Rnf212b: weight 0.77
- Mfge8: weight 1.68
- Rpl30: weight 0.73
- Tmem225: weight 0.71
- F2: weight 0.62
- Nalf2: weight 0.81
- Bhmt2: weight 0.60
- Sypl2: weight 1.03
- Bmp8a: weight 0.49
- Klhl9: weight 0.92
- Slc10a1: weight 0.72
- Syndig1l: weight 0.71
- P2rx2: weight 0.50
- Elf4: weight 1.33
- Rgs13: weight 0.78
- Fxyd1: weight 0.70
- Ntrk3 (neurotrophic tyrosine kinase, receptor, type 3): weight 0.46
- Fhad1: weight 0.47
- Gmnc: weight 0.86
- Dusp18: weight 0.96
- Grem1: weight 1.94
- Rpl3l: weight 0.69
- Tmem179: weight 0.84
- Slurp1 (secreted Ly6/Plaur domain containing 1): weight 0.69
- Anks4b: weight 0.89
- Khdrbs2: weight 0.64
- Stpg3: weight 0.76
- Tecrl: weight 0.80
- Snx16: weight 1.71
- Zfp219: weight 0.64
- Serpinf2 (serine (or cysteine) peptidase inhibitor, clade F, member 2): weight 0.79
- Gmip: weight 0.78
- Atat1: weight 0.73
- Fndc4 (fibronectin type III domain containing 4): weight 0.79
- Zfp37: weight 1.01
- Acap1: weight 0.64
- Cd3e: weight 0.67
- Ascl3 (achaete-scute family bHLH transcription factor 3): weight 0.62
- Acsm1: weight 0.52
- Dipk2b: weight 0.49
- Irs4: weight 0.53
- Ubqln3: weight 0.61
- Ttbk1: weight 0.60
- Rpe65: weight 0.73
- Gtsf1l: weight 0.83
- Rpl36: weight 0.72
- Ccdc97: weight 0.80
- Bpifb6: weight 0.67
- Aurkc: weight 0.74
- Pgk2: weight 0.63
- Psma8: weight 0.74

Genes that fall when the pathway is active (182):
- Frmpd1: weight -2.23
- Klhl14: weight -1.76
- Gnl3l: weight -2.06
- Tmem259: weight -1.49
- Dmrtc2: weight -1.49
- Htr1f: weight -1.44
- Pdap1: weight -1.37
- Lsm12: weight -1.98
- Dnajb8: weight -1.37
- Rrp12: weight -1.14
- Steep1: weight -1.38
- Vhl: weight -1.19
- Ddx19a: weight -1.46
- Ddx42: weight -1.40
- Med18: weight -1.84
- Mccc2: weight -1.58
- Afmid (arylformamidase): weight -2.31
- Rbbp5: weight -1.69
- Qpctl: weight -1.09
- Clvs1 (clavesin 1): weight -1.29
- Zfp11: weight -0.99
- Txnl1: weight -1.14
- Faap24: weight -1.37
- Nap1l4: weight -0.96
- Hnrnph1: weight -1.35
- U2af1: weight -1.68
- Tars3: weight -1.64
- Gatc: weight -1.36
- Afg3l2: weight -1.10
- Cog2: weight -1.31
- Mss51: weight -1.49
- Canx: weight -1.43
- Ntn3: weight -0.87
- Slc38a1: weight -2.53
- Anapc5: weight -1.48
- Sfswap: weight -0.99
- Cyfip1: weight -1.48
- Rexo2: weight -1.46
- Ube2g2: weight -1.82
- Mfn2: weight -1.11
- Csnk2a1: weight -1.19
- Mpig6b: weight -0.87
- Cmtm6: weight -1.32
- Pip5k1a: weight -1.45
- Zfp276: weight -0.87
- Kars1: weight -1.82
- Set: weight -1.54
- Tex22: weight -1.15
- Cabs1: weight -0.93
- Rufy1: weight -0.93
- Impg1: weight -0.71
- Slc10a4: weight -1.78
- Ndufs1: weight -1.28
- Gpr83: weight -1.21
- Luc7l: weight -1.16
- Tmed2: weight -1.86
- Caprin1: weight -1.04
- Zfp207 (zinc finger protein 207): weight -1.16
- Gdi2: weight -1.27
- Spata1: weight -0.78
- Stx16: weight -1.38
- Derl1: weight -0.96
- Rab35: weight -1.12
- Osbp: weight -0.86
- Rbfox2: weight -0.93
- Zfp14: weight -1.49
- Bpnt1: weight -0.90
- Efcab10: weight -1.33
- Prkra: weight -1.32
- Kcnh7: weight -0.73
- Akt1s1: weight -1.53
- Tekt5: weight -0.80
- Insl5: weight -0.70
- Ctnnb1: weight -1.43
- Eif3b (eukaryotic translation initiation factor 3, subunit B): weight -1.37
- Cma1: weight -0.76
- Ptcd2: weight -1.49
- Mrto4 (mRNA turnover 4, ribosome maturation factor): weight -2.96
- Hsp90ab1: weight -2.39
- Ddx24 (DEAD box helicase 24): weight -1.34
- Dusp21: weight -0.75
- Arglu1: weight -1.17
- Anks3: weight -0.90
- Ehmt1: weight -0.81
- Hspd1: weight -1.97
- Elavl1: weight -1.12
- Faf2: weight -1.37
- Dnajc14: weight -1.92
- Farsb: weight -2.38
- Hspa5: weight -2.49
- Gtf2i: weight -1.45
- Vars1: weight -1.75
- Cct4: weight -1.39
- Trappc3l: weight -0.94
- Matr3: weight -1.66
- Ppib: weight -1.46
- Tnmd: weight -0.74
- Trp53bp1: weight -0.76
- Adamtsl2: weight -0.70
- Pwp1: weight -1.35
- Opa3: weight -0.82
- Sart1: weight -0.83
- Neurog1: weight -0.62
- Fbxo36: weight -0.79
- Srsf6: weight -1.65
- Tstd2: weight -0.86
- Aptx: weight -0.84
- Emc1: weight -0.88
- Pex5: weight -0.86
- Fam184b: weight -1.07
- Rps6kb2: weight -0.89
- Xrcc5: weight -1.11
- Pex10 (peroxisomal biogenesis factor 10): weight -0.94
- Plekhb2: weight -0.89
- Pirb: weight -0.68
- Kics2: weight -1.72
- Eif4g1: weight -1.66
- Crcp: weight -0.97
- Itgb1bp2: weight -0.78
- Mthfd1: weight -1.75
- Supv3l1: weight -1.29
- Cxcr3: weight -0.57
- Tgfbrap1: weight -1.13
- Tsr1: weight -1.58
- Strc: weight -0.64
- Gart: weight -1.40
- Selenot: weight -1.61
- Fscn2: weight -0.81
- Cst9: weight -0.86
- Yjefn3 (YjeF N-terminal domain containing 3): weight -1.02
- Slc39a9 (solute carrier family 39 (zinc transporter), member 9): weight -0.59
- Fbxo41 (F-box protein 41): weight -0.74
- Atp11a: weight -0.76
- Gphr (golgi pH regulator): weight -1.28
- Eif3h: weight -1.09
- Faf1: weight -1.04
- Tlcd3b: weight -0.94
- Yipf5: weight -1.47
- Nomo1: weight -1.40
- Trmt2b: weight -1.19
- Lrrc74b: weight -0.67
- Fus: weight -1.26
- Shd: weight -0.74
- Adat1: weight -1.65
- Rwdd2b: weight -1.47
- Nktr: weight -0.88
- Aldh18a1: weight -1.66
- Ankle1: weight -1.65
- Fbxw8: weight -1.05
- Ube3c: weight -0.78
- Nox3: weight -0.59
- Wif1: weight -0.73
- Inpp5b: weight -0.71
- Pitrm1: weight -0.88
- Zfp652: weight -2.05
- Cfap161: weight -0.87
- Nrdc: weight -1.03
- Slc25a13: weight -1.54
- Exog: weight -0.75
- Cd8a: weight -0.73
- Exosc10: weight -0.77
- Dctn5 (dynactin 5): weight -0.84
- Uqcrc2: weight -0.93
- Tmem165 (transmembrane protein 165): weight -1.25
- Atxn7l3b: weight -1.03
- Camkk2: weight -0.73
- Thada: weight -0.74
- Meioc: weight -0.57
- Gtf3a (general transcription factor III A): weight -1.60
- Srsf1: weight -1.13
- D2hgdh: weight -1.17
- Pdxdc1 (pyridoxal-dependent decarboxylase domain containing 1): weight -0.69
- Pip4k2b: weight -0.63
- Plpbp: weight -0.82
- Nell1 (NEL-like 1): weight -0.92
- Apba1 (amyloid beta precursor protein binding family A member 1): weight -0.72
- M6pr: weight -1.43
- Zp2: weight -0.64
- Nfx1: weight -0.81
- Armc2: weight -0.99
- Pcsk7: weight -0.74
- Dmgdh: weight -0.89

Pathway: Trail
